# EGFR.ERBB2.ERBB4 LJP002 MCF7 24H:BRD-A58767537-001-01-2:10

Organism: Homo sapiens
Source: KEA3, L1000FWD kinase drug targets library
Content: genes that change under drugs that target the kinase (L1000)

Genes (470):
ABCA8, ACKR3, ACSM3, ADAMTS1, ADGRG6, ADH1B, AFP, AGPAT5, AGR2, AGTR1, AHNAK, AKR1B10, AKR1C1, AKR1C2, AKR1C3, ALB, ALCAM, ALDH1A1, ALOX5, ALOX5AP, AMDHD2, AMIGO2, AMOTL2, ANGPT1, ANPEP,
AOC3, APOD, AREG, ARHGAP29, ARHGAP32, ARHGEF3, ASNS, ASPN, ATF3, AURKA, AUTS2, BAALC, BAG3, BASP1, BLVRB, BMP2, BNIP3L, BTG2, CADM1, CAPN2, CASP3, CAV1, CAVIN1, CBX3, CCN1,
CCN2, CCND2, CCNG2, CD44, CD48, CD52, CD55, CD74, CDH3, CEACAM5, CEACAM7, CFH, CGA, CHI3L1, CHL1, CLGN, CLIC3, CLPTM1, CLTB, CMAHP, CNN3, COL14A1, COL4A5, COL4A6, COMP,
COTL1, CPA3, CRISPLD2, CRLF1, CSRP1, CTSH, CTSK, CX3CL1, CXCL1, CXCL12, CXCL13, CYB561, CYB5A, CYP1B1, CYP2B7P, CYP4B1, CYP4F3, DACT1, DAZAP2, DCN, DCUN1D4, DEFB1, DENND2D, DES, DHFR,
DHRS7, DIPK1A, DLK1, DMTF1, DNAJB1, DNAJC12, DPT, DSC2, DUSP2, ECM1, ECM2, EEIG1, EFEMP1, EGFL6, EGLN3, EGR2, EHBP1, EHD2, EI24, EID1, ELMO1, ELP1, ENAH, ENC1, EPB41L3,
EPCAM, ERBB4, ESR1, ETS2, EVL, EZH2, FADS1, FAM3C, FASN, FBLN1, FBP1, FERMT1, FGF9, FHL1, FILIP1L, FKBP11, FLRT3, FNBP1L, FOLH1, FOSB, FOXA1, FUCA1, FXYD1, G0S2, G3BP1,
GABPB1, GABRE, GADD45B, GALNT3, GALNT7, GAS6, GAS7, GATA3, GATAD2A, GBP1, GCLM, GET3, GGH, GJA1, GNA11, GOLM1, GOT1, GPC3, GPM6B, GPRC5B, GRB14, GREM1, GRIA2, GSTK1, GSTZ1,
H1-2, H2AC6, H2BC12, H2BC12L, H2BC4, H2BC5, H2BC8, H2BC9, H3C10, HBQ1, HCAR3, HCFC1R1, HLA-DQA1, HLA-DQB1, HMOX1, HOMER2, HOOK2, HPGD, HS3ST1, HSD11B1, HSPA13, HSPA1A, IARS1, ID1, IGF1,
IGF2R, IL17RB, IQGAP2, IRS1, IRS2, ISG15, ITGA6, ITGB1BP1, JAG1, KAZN, KCNAB1, KCNJ15, KCNMA1, KIF14, KLF4, KLF6, KLHL21, KLHL9, KLK1, KLK5, KLK6, KLK8, KRT13, KRT15, KRT4,
KRT6B, KRT81, L1CAM, LAMB1, LAP3, LAPTM4B, LDB3, LEF1, LGALS1, LGALS4, LMO4, LOXL1, LPCAT1, LPXN, LRRC8B, LSM5, LTBP1, LUC7L3, LUM, LYN, MAFF, MAL, MAN1A1, MAN2A1, MAOA,
MAOB, MAP4K4, MAPK13, MAPKAPK2, MAPT, MB, MBOAT7, MDFIC, MEAF6, MEF2C, MFAP5, MGLL, MITF, MME, MMP12, MMP14, MMP3, MMP9, MOXD1, MPC1, MPPED2, MS4A1, MSMB, MTHFD2, MUC16,
MXRA7, MYCBP, MYH11, MYO1B, MYO6, NAT1, NBEA, NCK1, NDN, NDUFA8, NEDD9, NEK2, NES, NID2, NKX2-1, NMB, NOL3, NOTCH1, NOVA1, NPC2, NPTX2, NQO2, NR1H2, NR2F2, NSUN5P1,
NUPR1, OPHN1, OSR2, P2RY14, PAF1, PAGE4, PAICS, PAN2, PAX6, PBK, PCP4, PEG10, PFN2, PHGDH, PHLDA1, PHLDA2, PIGP, PLA1A, PLAGL1, PLBD1, PLK1, PLN, PLVAP, PLXND1, PMEPA1,
PMP22, POLR2L, PON2, POU4F1, PPL, PPP1R3C, PRDX2, PRKAR2B, PRKCA, PRODH, PROM1, PRR7, PSAT1, PSPH, PTP4A2, PTPN13, PTPRZ1, PTX3, PXMP2, RAB31, RAB8A, RALBP1, RALGDS, RBKS, RBMS1,
RBP1, RDX, RETREG1, RGS5, RLN2, RNF144A, RNF19B, RPS4Y1, RRAS2, RTN2, RUNX3, S100A6, S100A9, SAT1, SCD5, SCEL, SCGB1A1, SCUBE2, SCYL3, SEL1L3, SERINC5, SERPINA3, SERPINA5, SERPINB2, SERPINI1,
SESN1, SFRP1, SFTPA2, SFTPB, SFTPD, SGCG, SGPP1, SH3BP5, SH3YL1, SHC1, SIK1, SLC12A2, SLC16A6, SLC25A14, SLC35A3, SLC37A4, SLC39A14, SLC39A6, SLC39A8, SLC3A2, SLC43A3, SLC4A1, SLC7A1, SLC7A11, SLC7A5,
SLC7A7, SLCO4A1, SLF2, SLPI, SORL1, SOX11, SOX4, SOX9, SPOCK2, SQSTM1, ST3GAL6, ST6GALNAC5, STAR, STS, SULF1, SULT1A1, TARBP1, TBC1D9, TDO2, TFF3, TGFB1, THAP11, THBS1, TIMM22, TIMP3,
TKT, TM4SF1, TM9SF3, TMED3, TMEM45A, TNFRSF10B, TNNC1, TNS3, TOB1, TPBG, TPD52, TPSAB1, TRAPPC3, TRIB2, TSPAN1, TSPAN3, TSPAN4, TSPAN7, TSPAN8, TUBA4A, TWSG1, TXNL4B, TYMS, UBE2D2, UCHL1,
UGT8, UPP1, USP34, VGLL4, VLDLR, VSNL1, WEE1, WFDC1, WFDC2, WSB1, WT1, XK, XPO7, XYLT1, YBX3, YWHAE, ZBTB16, ZDHHC6, ZNF165, ZNF185
